Organism: Mus musculus
Source: Enrichr library RNAseq Automatic GEO Signatures Mouse
Set type: genes differentially expressed between conditions of a GEO RNA-seq study

Up-regulated or higher (249):
1110032F04Rik, 1600014C10Rik, 9930111J21Rik1, 9930111J21Rik2, Aasdh, Abca1, Adamts10, Adamts14, Adamts6, Adar, Add3, Adh1, AIM1, Aldoc, Amigo2, Ampd3, Anxa11, Apobr, Apol7e, Apol9a, Apol9b, Arhgap39, Arhgef18, Arhgef3, Atp1b3,
Atp6v0a1, B2m, B4galt5, Baiap2l1, BC021614, Bcap29, Bcl3, Bin1, Btg1, Capn2, Ccnd2, Ccng1, Cd200r1, Cd40lg, Cd53, Cd7, Cd96, Cep15, Chd7, Cks1brt, Commd8, Cpq, Ctss, Cyth3, Dcp2,
Ddx60, Dennd2d, Dgka, Dglucy, Dhx58, Dtx1, Eeig1, Emp3, Epb41l1, Espn, Esyt1, Fam186b, Fam3c, Foxo1, Fxyd5, Gbp10, Gbp6, Gbp9, Gclm, Gimap4, Gm10406, Gm15280, Gm17641, Gm29094, Gm3500,
Gm44126, Gm7331, Gnpda1, Gnpnat1, Gpr108, Gramd4, Gvin3, Gvin4, H2-D1, H2-K1, H2-T22, H2-T23, H2-T24, Herc6, Hspa12a, Hvcn1, Ifi203, Ifi206, Ifi208, Ifi209, Ifi213, Ifi27l2a, Ifi30, Ifi47, Ifih1,
Ifit1, Ifit2, Ift80, Igfbp4, Igflr1, Igtp, Iigp1, Il27ra, Il6ra, Il7r, Inpp4b, Irf4, Irf7, Irf9, Irgm1, Itgb7, Itih5, Jak3, Klf2, Lfng, Lgals3bp, Mapkapk3, Mboat1, Mest, Mllt3,
Mndal, Mov10, Mpzl3, Ms4a4b, Ms4a6b, Mx2, Mxd1, Nampt, Nbn, Ncoa7, Ndrg2, Nek4, Nfix, Nlrc5, Nod1, Nsg2, Ntn4, Nudt7, Oas1c, Oas2, Oas3, Oasl1, Oasl2, P2ry10b, Parp11,
Parp14, Parp9, Pced1b, Pck2, Pgap6, Phf11b, Phf11c, Phf21a, Phldb1, Phyh, Pla2g4f, Plekha1, Pml, Psmb9, Psme2b, Pstpip2, Ptgir, Pxylp1, Rab3ip, Rap1gds1, Rasa3, Rcan3, Retreg1, Rgmb, Rhof,
Rigi, Rnf149, Rnf213, Rnf43, RP23-41B18.5, RP24-560O24.2, Rps23, Rps6ka1, Rsad2, Rtp4, Sardh, Scrn3, Sdc3, Sesn3, Setx, Sh2d3c, Shisa5, Ski, Skil, Slc35g1, Slfn1, Slfn5, Smad7, Smurf2, Snx14,
Sp140, Sp6, Spin2c, Sptssa, Ssh1, St3gal1, St6galnac3, Stat1, Stat2, Stk10, Tank, Tap1, Tbc1d16, Tfeb, Tgfbr2, Tgfbr3, Tgtp1, Tgtp2, Tlr7, Tmco4, Tmem63a, Tmie, Tnfaip8l1, Tnfaip8l2, Trav6-4,
Treml2, Trim12c, Trim30a, Trim30d, Trim34a, Tspan14, Tspan32, Ttc28, Uba7, Ubash3b, Ufsp2, Ugcg, Usp18, Vim, Vipr1, Vwa5a, Xylt1, Zbp1, Zdhhc15, Zfp524, Zfp53, Zfp54, Zfp773, Zscan26

Down-regulated or lower (250):
4933407L21Rik, Abcc5, Abtb2, Ccr9, Acoxl, Ada, Agpat4, AI846148, AI854703, Aldh7a1, Angptl2, Ano6, Apcdd1, Arap2, Arhgef6, Arrdc3, Art1, As3mt, Atxn1, B3gnt9, Bach1, Bambi, Basp1, BC022687, BC035044,
Bcl2l11, Bend3, Bex2, Bmal1, Bmf, Bmp1, Btbd9, C1qa, Cacng4, Camk4, Ccl22, Cd24a, Cd8a, Cdip1, Cdk5r1, Cep170, Chdh, Chrna9, Chst11, Chst15, Clcn2, Clcn6, Cldn4, Clstn3, Cmya5,
Cnn3, Ccr4, Coro2b, Cry1, Ctnnbip1, Ctsl, Cuedc2, Cul7, Cxcl10, Cysltr2, Dab2ip, Dclk2, Ddah2, Dgkg, Dmpk, Dmwd, Dusp16, Dynlt5, Eaf1, Edaradd, Emid1, Eng, Epb41l4b, Ephb6, F2,
Fat4, Fbxl2, Fbxo30, Fcrla, Fhl2, Frmd4b, Fscn1, Gabbr1, Gadd45b, Gfpt2, Glcci1, Gm10221, Gm10357, Gm10443, Gm11362, Gm12258, Gm12346, Gm13237, Gm13543, Gm13586, Gm13835, Gm15710, Gm16288, Gm18422, GM26602,
Gm28539, Gm5303, Gm6061, Gm6081, Gm6611, Gm6902, Golm2, Gprasp2, Grk3, H2-Q2, Hba-a1, Hba-a2, Hbb-bs, Hcn3, Hes1, Hes6, Hey1, Hk2, Hr, Hs2st1, Igf2bp2, Il12rb1, Il12rb2, Il17rb, Il1r2,
Insl5, Jcad, Kcnh3, Kcnh8, Kdg4, Kif23, Klhl4, Kti12, Lamc1, Lmo4, Lrfn4, Ltbr, Map3k6, Mapk9, Marcksl1, Mcam, Med18, Mex3a, Mgam, Moap1, Mrc1, Mtcl2, Myb, Mycn, Mylpf,
Myzap, Nphs2, Olig3, Orc1, Osbpl1a, Pafah1b3, Pakap, Palm, Pdxk, Penk, Pgk1-rs7, Plcl1, Pld4, Plekho1, Plod2, Plxdc1, Plxdc2, Pnck, Podxl2, Ppfia4, Ppt2, Prkar2b, Psd3, Ptk7, Ptov1,
Ptpn14, Ptprf, Ralb, Raph1, Rapsn, Repin1, Rgs2, Rhoh, Rimbp3, Rnf216, Rpl9-ps6, Samd11, Sap30, Sash1, Sema7a, Sgip1, Sh2d1a, Shank3, Slc16a6, Slc25a53, Slc35d1, Slc43a1, Slc66a2, Slc9a9, Smim3,
Snrnp35, Socs1, Sort1, Spats2, Suv39h1, Syde2, Syk, Tax1bp3, Tdrd5, Them6, Tiam1, Tle2, Tlr12, Tm6sf1, Tmem240, Tnfrsf8, Tox, Traf4, Trav4-4-dv10, Trav6-3, Trav6d-5, Trbv12-1, Trbv12-2, Trbv13-1, Trbv14,
Trbv17, Trbv23, Trbv29, Trib1, Trim11, Trpv6, Tspan3, Tuba3a, Tubb2b, Tubb4b, Tuft1, Uchl1, Usp11, Usp22, Usp44, Zbtb2, Zcchc18, Zfp184, Zfp422, Zfp516, Zfp667, Zfp781b, Zfta, Zmynd15, Zswim4

Gene list: Cd4 Cd8 Lineage Thymus GSE154670 2
Study: GSE154670
